Silenced gene: HMGXB4
Species: Homo sapiens
Database: CM4AI KOLF21J CRISPRi Gene Perturbation Atlas, Harmonizome

Up-regulated genes (213):
ERVV-1, MAP3K19, CELF5, MRC1, HTR3C, FGF9, GPR65, NWD2, GMNC, MUC5B, PRDM5, RAD9A, H2BK1, AMY2A, LRRC43, NRN1, KRT15, ZNF22, PNLDC1, FIMP1, GRAP, WNT16, MLC1, UBXN10, TRARG1,
PARP3, DDN, LDHC, ALX4, OR56A1, LAMB3, TRAF3IP3, VNN2, CST11, KCNK3, ADGRG1, SIGLEC11, JOSD1, DSPP, TRIM73, STPG4, LDLRAD2, DUSP10, LUZP4, GNRH2, BEST3, SLC12A3, PTX3, ATF2, CTAGE1,
TMEM225B, AVPR1B, OOSP1, DMRT1, ALB, ERCC6L, AKR7A3, BAG4, TYW1B, IFIT1, H3-5, ANKRD1, PENK, LIMS4, APLNR, FAM177B, PIGL, MZB1, CRB1, ADAT3, PNOC, TTC9B, THRSP, HYCC1, ESPNL,
PRSS57, ARFIP2, SCARB1, ACADL, SKAP1, PRB1, CCR3, ALDH3B1, AKAP19, FOXP3, SPATA3, CATSPER3, RAB7B, TNFRSF18, CCN6, PTPN7, CCDC198, RFWD3, SGCE, BTNL9, EBF2, FCMR, RAPGEFL1, NEK2, NUMBL,
PRPH, C1QL3, EXOC3L1, C6orf118, DDX39B, ZC3H12D, TRIM50, CCDC24, MARCOL, CYP1A2, BTN3A1, GABRA6, CKS2, MYMK, PRG4, KRT17, GNPTG, NXPH1, CYP26C1, HES3, PLIN1, XKR3, C2orf72, IQSEC1, HSPA1L,
TGM4, CCDC178, SLC22A24, GH2, HSD17B12, ZCCHC9, XCL1, OR5P3, GATA6, SPATA46, WNT10B, SLCO2B1, ACTL10, REXO4, LRRC10B, ABHD17A, SPINT3, CSF3R, LGR5, KCNJ9, KLK2, R3HDM2, HBB, RTL5, PWWP3B,
LBX2, VCX3A, MTCP1, YIPF7, ATP2B3, CELA3A, EPHA10, ATP6V1C2, ASB11, FNDC9, LANCL3, PABPC1, C2orf69, HUS1B, CARM1, RLBP1, DUOXA1, ART4, THAP7, BIRC5, ZNF695, SLC52A1, DSG3, AMN, SST,
CGA, SAMD11, ITIH2, HRCT1, CCDC87, TMEM102, CSNK1G3, TOPAZ1, SPACA6, LORICRIN, SRCIN1, TSSK4, MAP3K7, TMEM204, PROX2, BMF, PTPN22, ENC1, PTPRH, OR2AG1, HTR1A, SLC40A1, IBSP, S100B, ALAS2,
FMO4, LOC124903233, H1-6, KRTAP10-2, LRRC74A, COPZ2, CIMIP4, SPATS2, OR56A4, VIT, SPATS1, KAZALD1, PTPN11
